Neratinib (maleate)_Panc 03.27
Homo sapiens, Harmonizome dataset Tahoe Therapeutics Tahoe 100M Perturbation Atlas

Neratinib (maleate) perturbation in Panc 03.27 cell line (Tahoe Therapeutics)

Set type: drug perturbation
Association: gene-drug perturbation associations by differential expression of gene following drug perturbation
Measurement: gene expression by RNA-seq

Increased expression (100):
- LMO7 (LIM domain 7)
- MUC4 (mucin 4, cell surface associated)
- FN1 (fibronectin 1)
- INPP4B (inositol polyphosphate-4-phosphatase type II B)
- ITGA2 (integrin subunit alpha 2)
- IGFBP3 (insulin like growth factor binding protein 3)
- SVIL (supervillin)
- RNF213 (ring finger protein 213)
- SYT14 (synaptotagmin 14)
- MYO1E (myosin IE)
- HERC4 (HECT and RLD domain containing E3 ubiquitin protein ligase 4)
- POTEF (POTE ankyrin domain family member F)
- AGAP1 (ArfGAP with GTPase domain, ankyrin repeat and PH domain 1)
- CLIP4 (CAP-Gly domain containing linker protein family member 4)
- F3 (coagulation factor III, tissue factor)
- PCBP2 (poly(rC) binding protein 2)
- DSPP (dentin sialophosphoprotein)
- FMNL2 (formin like 2)
- SOX4 (SRY-box transcription factor 4)
- EGFR (epidermal growth factor receptor)
- GULP1 (GULP PTB domain containing engulfment adaptor 1)
- AHNAK (AHNAK nucleoprotein)
- MAML2 (mastermind like transcriptional coactivator 2)
- MUC16 (mucin 16, cell surface associated)
- MACF1 (microtubule actin crosslinking factor 1)
- MAL2 (mal, T cell differentiation protein 2)
- VEGFA (vascular endothelial growth factor A)
- ACTG1 (actin gamma 1)
- PDLIM5 (PDZ and LIM domain 5)
- FTH1 (ferritin heavy chain 1)
- N4BP2L2 (NEDD4 binding protein 2 like 2)
- SYNE2 (spectrin repeat containing nuclear envelope protein 2)
- PARP14 (poly(ADP-ribose) polymerase family member 14)
- LPP (LIM domain containing preferred translocation partner in lipoma)
- MX1 (MX dynamin like GTPase 1)
- ZSWIM6 (zinc finger SWIM-type containing 6)
- PATJ (PATJ crumbs cell polarity complex component)
- EIF2AK2 (eukaryotic translation initiation factor 2 alpha kinase 2)
- DAPK1 (death associated protein kinase 1)
- DSG2 (desmoglein 2)
- GOLGB1 (golgin B1)
- BACE2 (beta-secretase 2)
- STC2 (stanniocalcin 2)
- PICALM (phosphatidylinositol binding clathrin assembly protein)
- TJP1 (tight junction protein 1)
- TPM4 (tropomyosin 4)
- AKAP13 (A-kinase anchoring protein 13)
- TIMP2 (TIMP metallopeptidase inhibitor 2)
- SCD (stearoyl-CoA desaturase)
- ARHGAP5 (Rho GTPase activating protein 5)
- ZBTB20 (zinc finger and BTB domain containing 20)
- MYO5B (myosin VB)
- KRT19 (keratin 19)
- MYH14 (myosin heavy chain 14)
- HMGA1 (high mobility group AT-hook 1)
- IFIT3 (interferon induced protein with tetratricopeptide repeats 3)
- MEF2A (myocyte enhancer factor 2A)
- LIPH (lipase H)
- MACC1 (MET transcriptional regulator MACC1)
- JUP (junction plakoglobin)
- PLSCR1 (phospholipid scramblase 1)
- RAPGEF2 (Rap guanine nucleotide exchange factor 2)
- ARHGEF3 (Rho guanine nucleotide exchange factor 3)
- RPS18 (ribosomal protein S18)
- SLCO3A1 (solute carrier organic anion transporter family member 3A1)
- ASS1 (argininosuccinate synthase 1)
- SOX9 (SRY-box transcription factor 9)
- LOC102724023 (glutamine amidotransferase class 1 domain containing 3B)
- KTN1 (kinectin 1)
- MX2 (MX dynamin like GTPase 2)
- DDX60 (DExD/H-box helicase 60)
- CLDN4 (claudin 4)
- PLEKHA5 (pleckstrin homology domain containing A5)
- SNX9 (sorting nexin 9)
- PARP9 (poly(ADP-ribose) polymerase family member 9)
- SH3KBP1 (SH3 domain containing kinase binding protein 1)
- CLDN1 (claudin 1)
- HDAC9 (histone deacetylase 9)
- ST14 (ST14 transmembrane serine protease matriptase)
- RICTOR (RPTOR independent companion of MTOR complex 2)
- BRD4 (bromodomain containing 4)
- TANC2 (tetratricopeptide repeat, ankyrin repeat and coiled-coil containing 2)
- AHNAK2 (AHNAK nucleoprotein 2)
- IFI44L (interferon induced protein 44 like)
- ITGBL1 (integrin subunit beta like 1)
- CASK (calcium/calmodulin dependent serine protein kinase)
- RSAD2 (radical S-adenosyl methionine domain containing 2)
- ATP2B4 (ATPase plasma membrane Ca2+ transporting 4)
- BMPR2 (bone morphogenetic protein receptor type 2)
- THSD4 (thrombospondin type 1 domain containing 4)
- ERBIN (erbb2 interacting protein)
- KDM2A (lysine demethylase 2A)
- FTL (ferritin light chain)
- NR3C1 (nuclear receptor subfamily 3 group C member 1)
- AKAP12 (A-kinase anchoring protein 12)
- NSD1 (nuclear receptor binding SET domain protein 1)
- CNKSR3 (CNKSR family member 3)
- ENO2 (enolase 2)
- IGF2BP2 (insulin like growth factor 2 mRNA binding protein 2)
- SULF2 (sulfatase 2)

Decreased expression (100):
- GAPDH (glyceraldehyde-3-phosphate dehydrogenase)
- HSPA5 (heat shock protein family A (Hsp70) member 5)
- TPT1 (tumor protein, translationally-controlled 1)
- HSP90B1 (heat shock protein 90 beta family member 1)
- SMC4 (structural maintenance of chromosomes 4)
- NRIP1 (nuclear receptor interacting protein 1)
- PTMA (prothymosin alpha)
- DCBLD2 (discoidin, CUB and LCCL domain containing 2)
- GPRC5A (G protein-coupled receptor class C group 5 member A)
- TSC22D2 (TSC22 domain family member 2)
- FAM3C (FAM3 metabolism regulating signaling molecule C)
- LAMB3 (laminin subunit beta 3)
- RPS24 (ribosomal protein S24)
- TOP2A (DNA topoisomerase II alpha)
- RPL35A (ribosomal protein L35a)
- DIAPH3 (diaphanous related formin 3)
- TM4SF1 (transmembrane 4 L six family member 1)
- ECT2 (epithelial cell transforming 2)
- HIF1A (hypoxia inducible factor 1 subunit alpha)
- NAMPT (nicotinamide phosphoribosyltransferase)
- RPL23 (ribosomal protein L23)
- RTN4 (reticulon 4)
- RPLP1 (ribosomal protein lateral stalk subunit P1)
- SDC4 (syndecan 4)
- ARHGAP26 (Rho GTPase activating protein 26)
- KRT8 (keratin 8)
- SMURF2 (SMAD specific E3 ubiquitin protein ligase 2)
- TMSB10 (thymosin beta 10)
- KDM3A (lysine demethylase 3A)
- BIRC3 (baculoviral IAP repeat containing 3)
- SPAG9 (sperm associated antigen 9)
- ANXA2 (annexin A2)
- OGA (O-GlcNAcase)
- ANLN (anillin, actin binding protein)
- HMGB2 (high mobility group box 2)
- RPS21 (ribosomal protein S21)
- NAP1L1 (nucleosome assembly protein 1 like 1)
- TOP1 (DNA topoisomerase I)
- TRA2A (transformer 2 alpha homolog)
- MKI67 (marker of proliferation Ki-67)
- RPS19 (ribosomal protein S19)
- TRA2B (transformer 2 beta homolog)
- LOC112694756 (uncharaterized LOC112694756)
- WSB1 (WD repeat and SOCS box containing 1)
- RNF19A (ring finger protein 19A, RBR E3 ubiquitin protein ligase)
- HNRNPH1 (heterogeneous nuclear ribonucleoprotein H1)
- RLF (RLF zinc finger)
- RPL11 (ribosomal protein L11)
- RBM39 (RNA binding motif protein 39)
- ABTB2 (ankyrin repeat and BTB domain containing 2)
- MYL12B (myosin light chain 12B)
- TFRC (transferrin receptor)
- CMTM7 (CKLF like MARVEL transmembrane domain containing 7)
- NEDD4L (NEDD4 like E3 ubiquitin protein ligase)
- ARHGAP29 (Rho GTPase activating protein 29)
- GOLGA4 (golgin A4)
- FOSL1 (FOS like 1, AP-1 transcription factor subunit)
- ELL2 (elongation factor for RNA polymerase II 2)
- ARL6IP1 (ARL6 interacting reticulophagy regulator 1)
- RAD21 (RAD21 cohesin complex component)
- NAV2 (neuron navigator 2)
- POLR2A (RNA polymerase II subunit A)
- CENPF (centromere protein F)
- HNRNPA2B1 (heterogeneous nuclear ribonucleoprotein A2/B1)
- IL6ST (interleukin 6 cytokine family signal transducer)
- VCL (vinculin)
- ERRFI1 (ERBB receptor feedback inhibitor 1)
- CEP95 (centrosomal protein 95)
- FRMD5 (FERM domain containing 5)
- THBS1 (thrombospondin 1)
- SENP5 (SUMO specific peptidase 5)
- ATAD2 (ATPase family AAA domain containing 2)
- RPL34 (ribosomal protein L34)
- TFG (trafficking from ER to golgi regulator)
- BHLHE40 (basic helix-loop-helix family member e40)
- MARCHF6 (membrane associated ring-CH-type finger 6)
- GPHN (gephyrin)
- SIPA1L1 (signal induced proliferation associated 1 like 1)
- TFDP2 (transcription factor Dp-2)
- RPS15 (ribosomal protein S15)
- EPB41L2 (erythrocyte membrane protein band 4.1 like 2)
- SEMA4B (semaphorin 4B)
- NCOA7 (nuclear receptor coactivator 7)
- DEK (DEK proto-oncogene)
- MATR3 (matrin 3)
- ACER3 (alkaline ceramidase 3)
- RAB1A (RAB1A, member RAS oncogene family)
- MARCHF7 (membrane associated ring-CH-type finger 7)
- ZDHHC20 (zDHHC palmitoyltransferase 20)
- RPS23 (ribosomal protein S23)
- XPO1 (exportin 1)
- PSME4 (proteasome activator subunit 4)
- RBM25 (RNA binding motif protein 25)
- PCLO (piccolo presynaptic cytomatrix protein)
- LIMA1 (LIM domain and actin binding 1)
- KRT17 (keratin 17)
- TNFRSF10B (TNF receptor superfamily member 10b)
- CALM2 (calmodulin 2)
- RPS5 (ribosomal protein S5)
- PPP2CA (protein phosphatase 2 catalytic subunit alpha)
